GSE41203 ObeseDiabetic Mm Chip Islets
Homo sapiens, Enrichr library Diabetes Perturbations GEO 2022

Study: GSE41203
Set type: genes differentially expressed in disease samples or models against controls
Resource: https://appyters.maayanlab.cloud/#/Gene_Expression_T2D_Signatures

Down-regulated or lower (157):
AIF1, AIM2, ALOX5AP, APOBEC1, ARHGAP15, ARHGDIB, ARHGEF6, B2M, BACE2, C1QB, C1QC, C3, C3AR1, C4B, CASP1, CASP4, CCL19, CCL5, CCL8, CCR2, CD180, CD2, CD274, CD3D, CD3G,
CD48, CD52, CD53, CD69, CD74, CD86, CHST11, CKB, CLEC12A, CLEC9A, CORO1A, CTLA4, CTSS, CXCL10, CXCL13, CXCL9, CXCR4, CYBB, DAPL1, DDX60, DENND4A, DNASE1L3, EML5, ENO2, ENPP2,
FCER1G, FXYD5, GAL, GBP2, GBP3, GBP4, GBP7, GPR137B, GPR171, GPR65, GPX2, GRP, GZMA, HAPLN4, HERC6, ICA1L, IFI44, IFIT1, IFIT3, IL18BP, IL18R1, IL1B, IL2RG, ITGA4, ITIH4,
JCHAIN, KCNH6, KCNK16, KIF12, KLRC1, KLRD1, LAPTM5, LCAT, LCP1, LMTK3, LRG1, LST1, LY86, LY9, MAT1A, MNDA, MPEG1, MYO18B, NCKAP1L, NKG7, NLRC5, NR1D1, NRSN1, NTRK2, OAS2,
P2RY10, PARP14, PDYN, PHYHIP, PLA2G1B, PLAC8, PLBD1, PNLIP, PRKCH, PRLR, PSMB8, PSMB9, PTPN22, PTPRC, PYHIN1, RANBP3L, REG3A, REG3G, RGS1, RNASE6, ROBO2, RTP4, S100A4, S100A6, SAMD9L,
SERPINA10, SERPING1, SLA, SLAMF7, SLC1A2, SLC35D3, SLC6A17, SNCG, SPC25, SRGN, STAT1, STMN3, TAC1, TAPBP, TAT, TLR1, TMEM140, TMEM59L, TMTC1, TNFRSF18, TYROBP, UBD, VCAM1, VDR, VIP,
VWA5B2, WNT4, XAF1, XCL1, ZBP1, ZC3H3, ZDHHC22
